Gene set: Chlorobenzene-500 mg/kg in CMC-Rat-Kidney-5d
Species: Rattus norvegicus
Database: Enrichr library DrugMatrix
Set type: genes differentially expressed in rat or human cells and tissues after a compound
Resource: https://ntp.niehs.nih.gov/drugmatrix/

Up-regulated or higher (309):
Aadat Abat Abcb6 Abcc4 Acaa1b Acaa2 Acadl Acox1 Acsm2 Adamtsl4 Adh1c Adtrp Agxt2 Ak4 Akr1b15 Akr7a3 Alad Alas1 Aldh6a1 Ankrd37 Anxa1 Apoe Araf Arid2 Arl6ip5
Atg12 Atp5mc2 Atp5mc3 Atp5pb Atp5po Atp6v0b B3GNT1 Baiap2 Bri3 Bsg Btbd2 Bzw1 C1qc Ccn2 Ccng1 Cdip1 Ces1c Chchd3 Chd1l Chmp5 Cldn3 Cldn7 Cmbl Cnn3 Copg1
Cox5a Cpeb4 Cpt1a Crat Crem Csad Csrp1 Cth Ctsf Ctsh Ctsl Cubn Cul3 Cyb5a Cyb5b Cyp2e1 Cyp4a8 Dab2ip Dazap1 Dcn Dcxr Decr1 Depp1 Dhdds Dnaja2
Dnajb9 Dnttip2 Dusp3 Dynll2 Echdc2 Echs1 Eci3 Eef1b2 Ehhadh Eif4a1 Emc3 Enpep Epcam Ephx1 Eps8 Etf1 Etnk1 Exosc5 Fam76a Fcf1 Fgl2 Fh Fhl1 Fkbp5 Folr1
Ftcd Fth1 G3bp2 G6pc1 Galm Gars1 Gclc Gclm Gda Gdf15 Gdi2 Gldc Glul Glyatl2 Gnmt Gnpnat1 Gpx2 Gpx3 Gramd1b Grhpr Gsr Gsta2 Gstm1 Gsta3 Gstp1 Gstt3
Haao Hacl1 Hadhb Hdip1 Herpud1 Hmga2 Hnrnpa1 Hoga1 Hpn Hprt1 Hrg Hspa8 Id1 Idh3g Igfbp3 Itgav Ivns1abp Jade1 Jagn1 Kcna2 Khk Kiaa1191 Klc4 Klf9 Kmo
Kti12 Larp4b Ldhb LOC103690178 LOC120102456 LOC679725 Ltap1 Lyplal1 Macrod1 Mat2b Mcrip2 Mfn1 Mgp Mgst1 Mif Minpp1 Mpp1 Mpst Msrb1 Mtss1 Nat8f3 Naxd Ndel1 Ndfip1 Ndufa3
Ndufb5 Nedd4l Nherf1 Nipsnap1 Nit1 Nit2 Nop9 Nqo1 Nr0b2 Nr1d2 Ntmt1 Nudc Numb Odc1 Osgin1 Oxa1l Pacsin2 Palm2akap2 Pbld1 Pck1 Pdk2 Pecr Pef1 Pex11a Pgam1
Pgrmc1 Phb2 Pkp2 Plac8 Plpbp Pmvk Pnpla2 Popdc2 Ppcs Ppp3r1 Prdx1 Prodh1 Prodh2 Prxl2b Psma5 Psma6 Psmc2 Psmd12 Pxmp2 Pxmp4 Pyroxd2 Rab5if Rarres2 Rbbp7 Rbp1
Rexo4 Rfk Rhcg Rhoa Rhoc Rida Rnase4 Rnf181 Rpl23 Rps17 Rps20 Rps3a Rps8 Rpsa Rsl1d1 Rtcb Sat2 Sec11a Sec23b Selenbp1 Shmt2 Slc13a2 Slc22a12 Slc22a18 Slc25a10
Slc25a25 Slc25a33 Slc25a45 Slc27a2 Slc2a2 Slc38a3 Slc3a2 Slc4a4 Slc6a18 Slc7a9 Smagp Snx3 Snx5 Sod1 Sod2 Spsb1 Src Srxn1 Stard10 Stradb Sult1a1 Sult1c2a Tgoln2 Thnsl2 Timm17a
Tmbim6 Tmed10 Tmed2 Tmed9 Tmem150a Tmem205 Tmem252 Tmt1a Tnfrsf12a Tns1 Tpm2 Tpt1 Tsc22d3 Tsku Tst Tubb4b Txn1 Ube2b Ube2j2 Ugdh Ugp2 UGT1A6 Unc5a Upb1 Uso1
Usp2 Usp20 Vmp1 Vnn1 Wdfy1 Ywhag Zc3h15-ps3 Zfp354a

Down-regulated or lower (291):
Psmb3, Pklr, Dpp4, Rnf10, Slc6a12, LOC302085, Trappc2, Slc38a2, Hk1, Cela1, Anpep, Atrnl1, Ubl3, Cd74, Slc3a1, Skap2, Igsf11, Pah, Ldhal1, Cndp1, Hnmt, Nedd4, Cxxc5, Acadvl, LOC100910973,
Prlr, Abhd17c, Prph, H1f0, Cggbp1, Samm50, Ddc, Atp6ap2, Fat1, Cuta, Mpc1, Gal, Ermp1, Psme1, Map3k12, Psmd2, Dlc1, Ehd1, Immt, Slc16a1, Pdia3, Rab17, Psph, Acadm, Cidea,
Cx3cl1, Map4k3, Rpl12, Nid2, Cdc42, Slc19a1, Tspan8, Sae1, Alas2, Carhsp1, Acy1, Ankmy2, Ppfibp1, Dus1l, Apcs, Iah1, Tpcn1, Tmlhe, LOC690109, Arl2bp, Anxa5, Selenof, Fahd2a, Cdh1, PTHR1,
Cox7b, Mal2, Igfbp5, Nrep, Rps11, Nek7, Cxcl12, Pfdn5, Wfdc2, Lage3, Stmp1, Umod, Tgm2, Cotl1, Spp2, Uqcrh, Hbs1l, Btbd1, Crtap, RT1-Da, Stmn1, Itm2c, Churc1, Bmal1, Cstb,
Marchf6, Vdac2, Sostdc1, Thada, Manba, Anapc5, Aspa, Tubb5, Lrp2, Fbln5, Aif1, Stk10, Psmd11, Cltrn, Mxd4, Plod2, Mrfap1, Ndufb8, Slc22a2, Hsd11b2, Xpo7, Snw1, Lyz2, Eln, Fxyd2,
Gnb1, Cycs, Col4a5, Mrpl53, Fam91a1, Tmem51, Stt3b, Srrm2, Ip6k1, Cbs, Fads1, Defb1, Tmpo, Dpp7, Maf1, Marcks, Plpp3, Mrpl41, Aifm1, Urod, Fbp1, Atp6v1a, Nme1, Spon1, Avpr2,
Tff3, Akt1, Atp5f1d, Atp1b1, Ranbp1, Puf60, Tspan3, Krt7, Pcolce, Furin, Tln1, Dao, Atp2b1, Lamp1, Slc29a3, Btf3, Mpnd, Bkgd, Atp5f1c, Akr1b1, Slco1a1, Acss2, Mtmr11, Amfr, Zfp36l1,
Wbp2, Rps6, Micos10, Dnaaf9, Hpgd, Rps10, Akr1a1, Xylb, Slc7a12, Lrpap1, Irf2bpl, Atp5mc1, Trim35, Btg2, Inmt, Prss8, Pccb, Ccni, Thap4, Bckdk, Plcg1, Rack1, Msl2, Pabir1, Ncbp1,
P4hb, Ppp1r1b, Tsc22d1, Mtarc2, Pnrc1, Washc3, Nudt4, Fabp4, Egf, C13h1orf116, Col4a1, Tacr1, Kifc1, Cog2, Ndrg1, Cisd1, Nptxr, Spp1, Septin4, Bnip3l, Copz1, Sparc, Psat1, Txnip, Park7,
Gatm, Ybx1, Rab29, Slc22a1, Tmem14c, Ldha, Dnpep, Sert1, Ucp1, Nme2, Osbpl9, Pitpnb, Oplah, Wsb2, Ibsp, Dusp7, Calm2, Tmem50a, Tbc1d14, Lgals3bp, Hnrnpk, Slc45a3, Ppp1r1a, Prc1, Ptger3,
Snrpb, Ninj1, Cd63, Slc25a30, Cbx6, Pgcka1, Gucy1b2, Nr2f2, Sft2d2, Agrn, Rpl6, Dcakd, Espn, Uba2, Col6a3, Adi1, Rpl32, Isyna1, Clcnka, Podxl, Cavin3, Ankrd10, Rap1gap, Setd3, Selenop,
S100a4, Tspan12, Hspa4, Adora3, Calm3, Hspa5, Galnt11, Swi5, Hao2, Chd4, Mapt, Kank1, Rnpep, Tmem204, Cops9, Atp5f1a
